Organism: Homo sapiens
Source: Enrichr library LINCS L1000 Chem Pert
Set type: genes differentially expressed after treatment with a drug or compound
Resource: https://clue.io/

Up-regulated or higher (48):
- ADA (adenosine deaminase)
- ADH5 (alcohol dehydrogenase 5 (class III), chi polypeptide)
- AGER (advanced glycosylation end-product specific receptor)
- AHCYL2 (adenosylhomocysteinase like 2)
- AKAP13 (A-kinase anchoring protein 13)
- AMACR (alpha-methylacyl-CoA racemase)
- ANKRD34C (ankyrin repeat domain 34C)
- ANKRD49 (ankyrin repeat domain 49)
- AOX1 (aldehyde oxidase 1)
- AP2B1 (adaptor related protein complex 2 subunit beta 1)
- ASMTL (acetylserotonin O-methyltransferase like)
- ATF5 (activating transcription factor 5)
- BBIP1 (BBSome interacting protein 1)
- C11orf71 (chromosome 11 open reading frame 71)
- CADM4 (cell adhesion molecule 4)
- CALU (calumenin)
- CAND1 (cullin associated and neddylation dissociated 1)
- CAND2 (cullin associated and neddylation dissociated 2 (putative))
- CARMIL1 (capping protein regulator and myosin 1 linker 1)
- CCDC59 (coiled-coil domain containing 59)
- CDH6 (cadherin 6)
- CHCHD7 (coiled-coil-helix-coiled-coil-helix domain containing 7)
- CHRNA2 (cholinergic receptor nicotinic alpha 2 subunit)
- CPSF7 (cleavage and polyadenylation specific factor 7)
- DECR2 (2,4-dienoyl-CoA reductase 2)
- FRMPD1 (FERM and PDZ domain containing 1)
- GYG2 (glycogenin 2)
- HCRTR2 (hypocretin receptor 2)
- IER3IP1 (immediate early response 3 interacting protein 1)
- INF2 (inverted formin 2)
- ING1 (inhibitor of growth family member 1)
- ISG20 (interferon stimulated exonuclease gene 20)
- ITGA2 (integrin subunit alpha 2)
- ITGA2B (integrin subunit alpha 2b)
- KCNJ9 (potassium inwardly rectifying channel subfamily J member 9)
- LAMC3 (laminin subunit gamma 3)
- LHCGR (luteinizing hormone/choriogonadotropin receptor)
- NOS2 (nitric oxide synthase 2)
- NPY6RP (neuropeptide Y receptor Y6, pseudogene)
- NRXN2 (neurexin 2)
- PPP2R5D (protein phosphatase 2 regulatory subunit B'delta)
- PRCP (prolylcarboxypeptidase)
- PRR16 (proline rich 16)
- TANK (TRAF family member associated NFKB activator)
- TCF12 (transcription factor 12)
- TIPARP (TCDD inducible poly(ADP-ribose) polymerase)
- TLK1 (tousled like kinase 1)
- UTP14A (UTP14A small subunit processome component)

Down-regulated or lower (70):
- SKIC2 (SKI2 subunit of superkiller complex)
- ALOX12 (arachidonate 12-lipoxygenase, 12S type)
- AUP1 (AUP1 lipid droplet regulating VLDL assembly factor)
- HOXD10 (homeobox D10)
- NNT (nicotinamide nucleotide transhydrogenase)
- EGFR (epidermal growth factor receptor)
- EML3 (EMAP like 3)
- MYO10 (myosin X)
- NALF2 (NALCN channel auxiliary factor 2)
- COPS7A (COP9 signalosome subunit 7A)
- DHRS2 (dehydrogenase/reductase 2)
- AURKA (aurora kinase A)
- CBFB (core-binding factor subunit beta)
- ICAM1 (intercellular adhesion molecule 1)
- NPRL2 (NPR2 like, GATOR1 complex subunit)
- APPBP2 (amyloid beta precursor protein binding protein 2)
- KLHL21 (kelch like family member 21)
- NENF (neudesin neurotrophic factor)
- FBXO11 (F-box protein 11)
- PSMD2 (proteasome 26S subunit ubiquitin receptor, non-ATPase 2)
- RARB (retinoic acid receptor beta)
- ANK1 (ankyrin 1)
- CHIC2 (cysteine rich hydrophobic domain 2)
- COL8A1 (collagen type VIII alpha 1 chain)
- CA12 (carbonic anhydrase 12)
- CBR3 (carbonyl reductase 3)
- ARHGAP25 (Rho GTPase activating protein 25)
- ARID3B (AT-rich interaction domain 3B)
- CTSD (cathepsin D)
- EDNRB (endothelin receptor type B)
- HADHA (hydroxyacyl-CoA dehydrogenase trifunctional multienzyme complex subunit alpha)
- JADE2 (jade family PHD finger 2)
- PTK2B (protein tyrosine kinase 2 beta)
- KLF9 (KLF transcription factor 9)
- COMMD4 (COMM domain containing 4)
- CYLD (CYLD lysine 63 deubiquitinase)
- OXA1L (OXA1L mitochondrial inner membrane insertase)
- JMJD6 (jumonji domain containing 6, arginine demethylase and lysine hydroxylase)
- ASPHD1 (aspartate beta-hydroxylase domain containing 1)
- MNAT1 (MNAT1 component of CDK activating kinase)
- RPN1 (ribophorin I)
- FFAR2 (free fatty acid receptor 2)
- ALX3 (ALX homeobox 3)
- MAP2K5 (mitogen-activated protein kinase kinase 5)
- HEG1 (heart development protein with EGF like domains 1)
- HFE (homeostatic iron regulator)
- FKBP4 (FKBP prolyl isomerase 4)
- CHRNG (cholinergic receptor nicotinic gamma subunit)
- DNAI2 (dynein axonemal intermediate chain 2)
- GNA12 (G protein subunit alpha 12)
- ARHGAP28 (Rho GTPase activating protein 28)
- FTCD (formimidoyltransferase cyclodeaminase)
- RHOV (ras homolog family member V)
- FCGBP (Fc gamma binding protein)
- LHX1 (LIM homeobox 1)
- STAT5B (signal transducer and activator of transcription 5B)
- GFAP (glial fibrillary acidic protein)
- CUL9 (cullin 9)
- GPX7 (glutathione peroxidase 7)
- PSMC6 (proteasome 26S subunit, ATPase 6)
- HROB (homologous recombination factor with OB-fold)
- EED (embryonic ectoderm development)
- ARHGAP32 (Rho GTPase activating protein 32)
- ZNF586 (zinc finger protein 586)
- LSM14A (LSM14A mRNA processing body assembly factor)
- CTRL (chymotrypsin like)
- MELK (maternal embryonic leucine zipper kinase)
- LIPA (lipase A, lysosomal acid type)
- CYP4A11 (cytochrome P450 family 4 subfamily A member 11)
- AMDHD2 (amidohydrolase domain containing 2)

Gene list: CPC008 HT29 6H-BRD-K53780220-10.0
